Gene set: CPC005 A375 24H-linopirdine dihydrochloride-10.0
Species: Homo sapiens
Database: Enrichr library LINCS L1000 Chem Pert
Set type: genes differentially expressed after treatment with a drug or compound
Resource: https://clue.io/

Up-regulated or higher (45):
- AASS (aminoadipate-semialdehyde synthase)
- ADAMTS8 (ADAM metallopeptidase with thrombospondin type 1 motif 8)
- ALPG (alkaline phosphatase, germ cell)
- AP2S1 (adaptor related protein complex 2 subunit sigma 1)
- ARHGAP19 (Rho GTPase activating protein 19)
- ARID4B (AT-rich interaction domain 4B)
- ASB4 (ankyrin repeat and SOCS box containing 4)
- ATP1B1 (ATPase Na+/K+ transporting subunit beta 1)
- CASKIN2 (CASK interacting protein 2)
- CD4 (CD4 molecule)
- CD81 (CD81 molecule)
- CLCNKB (chloride voltage-gated channel Kb)
- CLN3 (CLN3 lysosomal/endosomal transmembrane protein, battenin)
- CRBN (cereblon)
- DPYSL4 (dihydropyrimidinase like 4)
- DYNLT3 (dynein light chain Tctex-type 3)
- ENDOU (endonuclease, poly(U) specific)
- FGA (fibrinogen alpha chain)
- HLTF (helicase like transcription factor)
- HMBS (hydroxymethylbilane synthase)
- HMG20B (high mobility group 20B)
- HNRNPD (heterogeneous nuclear ribonucleoprotein D)
- IL16 (interleukin 16)
- IREB2 (iron responsive element binding protein 2)
- ITGA2 (integrin subunit alpha 2)
- JMJD7 (jumonji domain containing 7)
- KRT4 (keratin 4)
- LOC440434
- NPEPL1 (aminopeptidase like 1)
- NR0B1 (nuclear receptor subfamily 0 group B member 1)
- NR0B2 (nuclear receptor subfamily 0 group B member 2)
- PRKX (protein kinase cAMP-dependent X-linked catalytic subunit)
- REEP4 (receptor accessory protein 4)
- RPA1 (replication protein A1)
- RREB1 (ras responsive element binding protein 1)
- SLC35A1 (solute carrier family 35 member A1)
- SNHG20 (small nucleolar RNA host gene 20)
- TBC1D1 (TBC1 domain family member 1)
- UGDH (UDP-glucose 6-dehydrogenase)
- ZNF783 (zinc finger protein 783)
- ZNF787 (zinc finger protein 787)
- ZNF79 (zinc finger protein 79)
- ZNHIT2 (zinc finger HIT-type containing 2)
- ZNHIT3 (zinc finger HIT-type containing 3)
- ZNHIT6 (zinc finger HIT-type containing 6)

Down-regulated or lower (36):
- PGRMC1 (progesterone receptor membrane component 1)
- GOLPH3L (golgi phosphoprotein 3 like)
- ARHGAP33 (Rho GTPase activating protein 33)
- BATF (basic leucine zipper ATF-like transcription factor)
- CMA1 (chymase 1)
- KIF5C (kinesin family member 5C)
- CGREF1 (cell growth regulator with EF-hand domain 1)
- ATXN7L1 (ataxin 7 like 1)
- ATP6V0E1 (ATPase H+ transporting V0 subunit e1)
- CD320 (CD320 molecule)
- CEP83 (centrosomal protein 83)
- DHRS12 (dehydrogenase/reductase 12)
- DPY19L2P2 (DPY19L2 pseudogene 2)
- DNPH1 (2'-deoxynucleoside 5'-phosphate N-hydrolase 1)
- H3C11 (H3 clustered histone 11)
- KNOP1 (lysine rich nucleolar protein 1)
- PIN1 (peptidylprolyl cis/trans isomerase, NIMA-interacting 1)
- GRWD1 (glutamate rich WD repeat containing 1)
- CYP2A7 (cytochrome P450 family 2 subfamily A member 7)
- IKBKB (inhibitor of nuclear factor kappa B kinase subunit beta)
- DENR (density regulated re-initiation and release factor)
- CD6 (CD6 molecule)
- GABRR2 (gamma-aminobutyric acid type A receptor subunit rho2)
- MACROH2A1 (macroH2A.1 histone)
- CHD8 (chromodomain helicase DNA binding protein 8)
- FBXO38 (F-box protein 38)
- CSTF1 (cleavage stimulation factor subunit 1)
- AURKA (aurora kinase A)
- ANKRA2 (ankyrin repeat family A member 2)
- CTNNA1 (catenin alpha 1)
- KXD1 (KxDL motif containing 1)
- CYP3A43 (cytochrome P450 family 3 subfamily A member 43)
- TMEM267 (transmembrane protein 267)
- AIMP2 (aminoacyl tRNA synthetase complex interacting multifunctional protein 2)
- CNOT8 (CCR4-NOT transcription complex subunit 8)
- CAPZB (capping actin protein of muscle Z-line subunit beta)
